# Obox1 Mesenchymal-To-Epithelial Mitigating Hyper-Proliferation GSE97859 3

Organism: Mus musculus
Source: Enrichr library RNAseq Automatic GEO Signatures Mouse
Set type: genes differentially expressed between conditions of a GEO RNA-seq study

Up-regulated or higher (250):
AC152063.15, Acta1, Acta2, Adam12, Adam8, Adamts5, Adamts1, Adm, Aebp1, Alcam, Angpt2, Angptl7, Ankrd1, Anpep, Apoe, Arhgef40, Ass1, Atoh8, Atp1b1, Azin2, Bgn, Bmp4, C1qtnf3, C5ar1, Cacna1h, Cand2,
Cavin2, Ccn2, Cd248, Cdc42ep1, Cdh3, Cdkn1c, Cers1, Chst11, Cited2, Clca3a1, Clip2, Cnn1, Coch, Col10a1, Col11a1, Col16a1, Col18a1, Col1a1, Col2a1, Col4a1, Col4a2, Col5a1, Col5a3, Col8a1, Cotl1,
Creb3l1, Crim1, Csf1, Ctdsp2-ps, Cthrc1, Ctsb, Cxcl12, Dact3, Dbn1, Dennd2a, Des, Dkk3, Dlk1, Dnaaf9, Dysf, Emilin1, Eno2, Epb41l1, Errfi1, F2r, F3, F5, Fblim1, Fgd3, Fgf10,
Fgf7, Fgfr2, Fhl1, Fhl2, Filip1l, Fn1, Fosb, Foxc1, Foxc2, Galnt18, Gap43, Gcnt4, Rgs16, Gja1, Gjb2, Glipr2, Gm10156, Gm10232, Gm11223, Gm15772, Gm3375, Gm37009, Gm5855, Gnb4, Gpc1,
Gpc3, Gpnmb, Gpr149, Gpr153, Gpr176, Gprc5b, Grem2, Hic1, Hmox1, Hoxa5, Hoxb9, Hspb7, Icam1, Ier5, Ier5l, Igf2, Igfbp2, Igfbp5, Igfbp7, Il11, Il1rl1, Il4ra, Inhba, Inhbb, Irag1,
Itga5, Jph2, Kcnab1, Kdr, Klf2, Klf5, Krt7, Lgals3bp, Lmcd1, Lmod1, Lox, Loxl1, Loxl2, Lpar1, Lrrc32, Lsp1, Ltbp1, Ltbp2, Ltbp3, Lyz2, Maf, Maged2, Map1a, Marcksl1, Masp1,
Mcam, Mdk, Mfge8, Mgp, Mn1, Mob3a, Mrc2, Msx2, Mvb12b, Myl9, Nab2, Nfil3, Nfkbiz, Ngf, Nipal1, Nnat, Npdc1, Nrp1, Nsg1, Olfml2b, Orai2, Osr1, P2ry10b, P4ha3, Pdgfra,
Pdgfrb, Peg3, Penk, Pkdcc, Plat, Plau, Plin4, Plod3, Plpp3, Plxnd1, Prg4, Prickle1, Prkar1b, Prkg2, Ptn, Ptprn, Ptx3, Qsox1, Rasa4, Rcn3, Rhob, Rnps1-ps, Rps18-ps5, Rps18-ps6, S1pr3,
Scarf2, Sdc3, Sdc4, Selp, Sema3a, Sema3f, Serinc2, Serpine1, Serpine2, Serpinf1, Setbp1, Sfrp2, Sgk1, Spp1, Shisa4, Slc16a3, Slc27a1, Slc6a17, Smad7, Smoc2, Sncg, Sod3, Sorcs2, Sox4, Sox9,
Speg, Spsb1, Sulf1, Svep1, Syngap1, Synpo, Tagln, Tbx2, Tgfb1i1, Tgfb3, Tgfbi, Thbs1, Tiam2, Tmcc2, Tmem150a, Tnc, Tnmd, Tpm1, Tsc22d2, Unc5b, Unc5c, Vasn, Wt1, Zfp703

Down-regulated or lower (250):
Abca1, Abhd17c, Acot1, Acss2, Adam23, Adap1, Add3, Adgrd1, Adh7, Adipor2, AIM1, Aim2, Ak3, Akap19, Akap7, Akr1c18, Aldh3a1, Als2cl, Ano1, Anxa8, Ap1s3, Apcdd1, Aqp3, Aqp5, Arap1,
Arhgef3, Arl4d, Asns, Aspa, Atp12a, Atp2a3, Avil, Baiap2, Bmp6, C1s1, Capn5, Carnmt1, Ccdc141, Ccdc88c, Cd109, Cd34, Cd55, Cdh13, Ceacam1, Ces1f, Ces2g, Cfh, Chmp4c, Chrdl1, Chrm3,
Chst15, Cisd3, Clec3b, Cobl, Crabp2, Crnn, Crybg3, Crym, Cth, Ctnnd2, Cxadr, Cyp2s1, Cyp4f39, Dcn, Dusp14, Dusp22, Echdc1, Ecscr, Eef1a2, Efhd1, Eif4a-ps4, Elmod1, Epb41l4b, Epop, Esyt3,
Eva1c, Fam110c, Fam174b, Fam180a, Fbp2, Fetub, Fgf18, Fgf4, Fignl2, Frmd3, Galnt15, Gjb3, Gltp, Gm12693, Gm14388, Gm15899, Gm2427, Gm45062, Gm9923, Gna14, Gpr50, Grtp1, Gsdmd, Gsta3, Gsta4,
Hbb-y, Hck, Heg1, Hmgxb4, Homer2, Hrh1, Hspa12b, Htra3, Idh1, Idi1, Ifi209, Inava, Iqgap2, Itgb4, Kank4, Klk10, Klk14, Kpna2, Krt13, L1td1, Lama1, Lama4, Lamb3, Lamc2, Lemd1,
Lgals9, Lpl, Lrrc75a, Ly6a, Ly6a2, Mal, Mall, Marchf10, Mboat2, Mfap5, Mfsd6, Mindy1, Mindy3, Mras, Msln, Mxi1, Nat8l, Nccrp1, Nefl, Nfe2l3, Ngef, Notch4, Notum, Nppb, Ntn1,
Ociad2, Osbp2, Paics, Papss1, Parp12, Pcolce2, Pcyt1b, Pde2a, Pde9a, Pi16, Pipox, Pir, Pkp1, Pla2g7, Plcl1, Plek2, Plekha6, Pnpla3, Podxl, Pou4f2, Pou6f1, Ppfia4, Ppp1r2-ps4, Prelp, Prorp,
Prrg3, Prss35, Rab11fip5, Rapgef4, Rbp1, Rdm1, Reep1, Rflnb, Rgs20, Rhpn2, Rnf13, Rnf26rt, Rpl22l1, Rpl30-ps10, Rpl30-ps9, Rpl39l, Rtn4r, S100a3, Samd10, Sat1, Scara5, Scg5, Sec61g-ps2, Sema5b, Serpinb8,
She, Sigirr, Slc12a8, Slc1a5, Slc35g1, Slc44a1, Slc5a9, Slc66a3, Slco1a5, Slurp1, Smpdl3a, Snx16, Sox13, Sox2, Spata31e2, Sprr3, Srgn, St3gal6, Stmn2, Susd2, Syne2, Tbc1d24, Teddm3, Tek, Tlx2,
Tmc6, Tmem229b, Tmem35a, Tmie, Tnfrsf11a, Tnfsf9, Tppp3, Trnt1, Trpv4, Tspan14, Tspan15, Tspan32, Ttc29, Tubb3, U90926, Ugt1a6a, Upp1, Usp1, Vat1l, Vma21, Vtcn1, Wnt7a, Zbtb7c, Zfp423, Zfp984

Study: GSE97859
